# CPC012 MCF7 6H-BRD-K69406317-10.0

Organism: Homo sapiens
Source: Enrichr library LINCS L1000 Chem Pert
Set type: genes differentially expressed after treatment with a drug or compound
Resource: https://clue.io/

Up-regulated or higher (19):
- ADH5 (alcohol dehydrogenase 5 (class III), chi polypeptide)
- ALDOB (aldolase, fructose-bisphosphate B)
- ANXA2P2 (annexin A2 pseudogene 2)
- ARHGAP32 (Rho GTPase activating protein 32)
- ARIH1 (ariadne RBR E3 ubiquitin protein ligase 1)
- BMP10 (bone morphogenetic protein 10)
- BTF3P11 (basic transcription factor 3 pseudogene 11)
- C2CD5 (C2 calcium dependent domain containing 5)
- CPNE6 (copine 6)
- CYP51A1 (cytochrome P450 family 51 subfamily A member 1)
- DMWD (DM1 locus, WD repeat containing)
- EIF5A (eukaryotic translation initiation factor 5A)
- GABBR2 (gamma-aminobutyric acid type B receptor subunit 2)
- GPRASP3 (G protein-coupled receptor associated sorting protein family member 3)
- GRB7 (growth factor receptor bound protein 7)
- ITGB5 (integrin subunit beta 5)
- MARS1 (methionyl-tRNA synthetase 1)
- NAXD (NAD(P)HX dehydratase)
- TRIM13 (tripartite motif containing 13)

Down-regulated or lower (8):
- CCL18 (C-C motif chemokine ligand 18)
- CHD7 (chromodomain helicase DNA binding protein 7)
- EDA2R (ectodysplasin A2 receptor)
- HADHA (hydroxyacyl-CoA dehydrogenase trifunctional multienzyme complex subunit alpha)
- PLXNA1 (plexin A1)
- RPL18 (ribosomal protein L18)
- SSTR3 (somatostatin receptor 3)
- TSPAN4 (tetraspanin 4)
